Gene list: CPC020 MCF7 24H-disopyramide phosphate-10.0
Species: Homo sapiens
Database: Enrichr library LINCS L1000 Chem Pert
Set type: genes differentially expressed after treatment with a drug or compound
Resource: https://clue.io/

Up-regulated or higher (10):
- IFI44L (interferon induced protein 44 like)
- DBH (dopamine beta-hydroxylase)
- ABR (ABR activator of RhoGEF and GTPase)
- CNOT3 (CCR4-NOT transcription complex subunit 3)
- HTR2C (5-hydroxytryptamine receptor 2C)
- PMVK (phosphomevalonate kinase)
- ULK2 (unc-51 like autophagy activating kinase 2)
- MEAK7 (MTOR associated protein MEAK7)
- LINC00115 (long independently transcribed non-coding RNA 115)
- RAP2A (RAP2A, member of RAS oncogene family)

Down-regulated or lower (8):
APEH, BMP3, CACNB1, GATA3, ACSBG1, FRS2, NET1, ANKRA2
